# BRD-K76401790_JNK-IN-5A_HEPG2_24_h_0.37_um

Organism: Homo sapiens
Source: Harmonizome dataset LINCS L1000 CMAP Signatures of Differentially Expressed Genes for Small Molecules
Set type: small molecule perturbation
Association: gene-small molecule associations by differential expression of gene following small molecule perturbation
Measurement: gene expression by L1000 assay

Increased expression (46):
1060P11.3, AKR1C1, AKR1C2, AMIGO2, CAV1, CAV2, CCL19, CCL5, CCND2, CD3D, CD8A, CDKN1A, CHST2, CST3, CST7, CXCL13, CXCL9, DNM1L, EN1, ENC1, FHL1, FILIP1L, GZMA, GZMK, HOMER1,
IGHM, IGLV3-19, KAT2B, LAP3, LOXL1, LRP10, MICALL1, MMP9, MXRA7, NIBAN1, PDGFC, PDZK1IP1, PFN2, SPINK1, TIMP1, TLR4, TOX3, TRBC1, WSB2, XIST, ZMAT3

Decreased expression (34):
CDC42EP4, CDK1, CEBPA, CRIP1, CSTA, DDX3Y, EIF1AY, EMX2, FADS1, FCGBP, HK2, HMGA2, IDH1, KDM5D, KRT13, KRT15, MAL, MOXD1, MUC4, NREP, OLFML2A, PAICS, PLAC8, PSIP1, RELN,
RETREG1, RNASE4, RPS11, RPS4Y1, SLC39A8, SLPI, TOP2A, UBE2C, WFDC2
